# BST1 OE human GSE36364 sample 2330

Organism: Homo sapiens
Source: Enrichr library Gene Perturbations from GEO
Set type: genes differentially expressed after knockdown, knockout, mutation or overexpression of the named gene
Resource: http://www.ncbi.nlm.nih.gov/geo/

Up-regulated or higher (291):
ABCA17P, ADD3, ADGRL2, AFAP1L2, AIF1L, AKAP12, AKAP19, AKR1C1, AKR1C3, ANKRD46, ANXA1, ANXA4, AP4B1, ARHGAP22, ARHGEF16, ARHGEF3, ARMH4, ARSL, ASB9, ASPHD1, ASRGL1, ASS1, ATP8A2, AUTS2, B3GALT1,
B3GNT5, BCL2L15, BCO1, BIRC3, BMP7, BSCL2, BST1, BTBD16, BZW2, CA2, CAPN9, CARD6, CCDC80, CCN3, CCND2, CD24, CD302, CDX2, CEBPD, CHST7, CNTNAP3, COL4A1, COL4A2, COLEC12, CPE,
CRLF1, CRYL1, CRYM, CTH, CTTNBP2, CXXC5, DCUN1D4, DDAH2, DDIT4, DEFB1, DKK1, DNAJC15, DPYSL5, DUSP4, E2F5, ECHDC2, EEF1AKMT1, ELMO3, EMILIN2, EMX2, EMX2OS, ENOX1, ENTREP2, EPCAM, EPPK1,
EPS8L1, EREG, ERICH5, ERLN, ERMP1, ERVMER34-1, ETNPPL, FABP3, FAM107B, FAM149A, FAM171A1, FAM27C, FAM27E2, FAM27E3, FARP1, FBL, FBLN2, FCGBP, FGF9, FKBP7, FOLR1, FOLR3, FOXF2, FOXO1, FRMD4B,
FXYD2, FXYD6, FZD4, FZD7, GAS1, GASK1A, GLS, GLT8D2, GNG11, GP1BB, GPC3, GPX7, GRAMD2B, GRB10, H19, HAPLN3, HBQ1, HIBCH, HNF1A-AS1, HOXA10, HOXB3, HOXB4, HOXB5, HOXB6, HOXB7,
HOXB8, HOXB9, HOXC9, HOXD1, HOXD3, HOXD4, HOXD8, HOXD9, HS3ST1, HS6ST1, HS6ST2, HTRA1, IER5L, IGF2BP1, IGFBP1, IGFBP2, IGFBP3, INA, INPP1, ISYNA1, ITGAV, ITGB4, JAG1, JAK2, KCNE3,
KCNJ16, KHDRBS2, KIF26A, KITLG, KLF9, KLHDC9, KLHL23, KLHL35, KRT24, KRT8, KRT8P41, LAD1, LHX1, LINC00621, LINC00958, LINC01116, LINC01123, LIPC, LOC100240735, LOC100422737, LOC286254, LOC401021, LRG1, MAGED2, MAL,
MDK, MEGF6, MFGE8, MFHAS1, MGAT4C, MGST2, MINPP1, MIR503HG, MMP7, MOK, MPZL2, MTMR6, MTSS1, MYRF, MZF1, NAPEPLD, NEBL, NET1, NHS, NMNAT2, NNT, NOXO1, NPL, NPNT, NR2F1,
NR2F2, NRCAM, NRP1, NUDT4, ONECUT2, PABPC4L, PANTR1, PAQR5, PDE9A, PDGFRL, PDK4, PITX2, PLCL1, PLCXD1, PLEKHA1, PLP2, PNOC, PODXL, POU3F3, PRAG1, PRKCB, PROCR, PRRX2, PSAT1, PSTPIP2,
RIPPLY3, RPP25, RSPH1, RXFP1, SALL1, SAT1, SCEL, SCGB1D1, SCGB1D2, SCN2A, SEMA3D, SERINC5, SESN3, SETBP1, SEZ6L2, SGK1, SGPP2, SLC13A4, SLC17A5, SLC1A1, SLC44A3, SLC44A5, SLCO3A1, SMARCA1, SMOC2,
SMPDL3B, SNAP25, SOX4, SPON1, SQLE, SSBP2, STEAP1, STK39, STMN3, STOX1, SYCE1L, SYT8, TBX2, TCIM, TFPI2, TGFBR3, TMEM121, TMEM37, TMOD1, TMPRSS4, TNFRSF11B, TNFRSF25, TNFRSF6B, TNFSF13, TNIK,
TNNI2, TPD52L1, TRPC6, TSHZ1, UGT2B11, UGT2B7, VAV3, VCAN, VTCN1, WDR91, WLS, WNT7A, ZDHHC8BP, ZNF350, ZNF702P, ZPLD1

Down-regulated or lower (309):
AASS, ABHD12B, ADM, ADRB2, AJUBA, AKR1B1, ALKBH3, AMIGO2, AMOTL2, ANKRD1, AP1M2, APOL1, AQP1, ARAP2, ARL14, ARNT2, ARSJ, ATF3, AXL, BACE2, BCAR3, BEX2, BHLHE40, BMP2, BMP4,
C1QL1, CAPN2, CASP1, CASP4, CASP5, CCDC9B, CCN1, CCNA1, CCNL1, CD55, CD68, CDC42EP3, CDH1, CGAS, CHKA, CITED2, CKMT1A, CLDN16, CPA4, CPVL, CRABP2, CRYAB, CSGALNACT1, CSRNP1, CT45A1,
CT45A5, CXCL2, CXCL3, CXCR4, CYRIA, CYTIP, DACH1, DAW1, DDIT3, DDIT4L, DLX6-AS1, DMRT1, DMRTA1, DNAJA4, DNMT3B, DPP7, DUSP1, DUSP10, DUSP14, DYRK4, DZIP1, EBI3, EEF1A2, EEIG1, EFEMP1,
EFNA5, EFR3A, EHD2, EMP2, EYA4, FABP6, FAM111A, FAM25A, FAM89A, FBN1, FBXO8, FERMT1, FES, FHL2, FNIP2, FOS, GABARAPL1, GADD45A, GADD45B, GAL, GALNT14, GATA6, GCNT4, GDF15, GLDC,
GLRB, GLRX, GSDME, GUCA1C, GUCY1B1, GULP1, H1-2, H2AC11, H2AC12, H2AC14, H2AC17, H2AC19, H2AC25, H2AC4, H2AC6, H2AC7, H2AC8, H2BC10, H2BC12, H2BC13, H2BC14, H2BC17, H2BC20P, H2BC21, H2BC26,
H2BC3, H2BC4, H2BC5, H2BC6, H2BC7, H2BC8, H2BC9, H4C15, H4C5, H4C6, H4C8, H4C9, HEXIM1, HMGCS1, HMOX1, HOMER3, HRK, HSD17B2, HSPA6, HSPB3, HSPB8, HYAL1, ID3, IFI27L2, IFTAP,
IGFBP6, IL18, ITGA3, KLF10, KLHL13, KRT32, KRT34, KRT80, KRTAP3-1, LBH, LBP, LETM2, LGALS8, LIFR, LIMA1, LIN7A, LINC00165, LINC01127, LOC100288911, LOC100506271, LOC100506737, LOC283454, LOC388242, LOC389607, LOC645166,
LRRC49, LRRC8C, MAP9, MARCKS, MCTP1, MEGF9, MGLL, MGST1, MIOX, MLF1, MOXD1, MPDZ, MSRB3, MSX2, MSX2P1, MTCL1, MYRIP, NBL1, NIBAN1, NID2, NKX3-1, NLGN4X, NMU, NPPB, NQO1,
NR1D2, NRG1, NRXN3, NSG1, NUAK1, NUPR1, OLIG3, OLR1, OSBPL10, PALM2AKAP2, PBX3, PCSK9, PDE1A, PDGFC, PGCKA1, PI3, PICSAR, PLCB4, PLOD2, PLSCR1, PLXNA2, POPDC3, POU5F1, POU5F1P3, POU5F1P4,
PPARG, PPARGC1A, PPP1R15A, PPP3CA, PPT1, PRAME, PRKCH, PRKD1, PROM1, PRRG4, PSG1, PSG6, PSG7, PSG8, PTGES, PXDC1, PXMP4, RAB30, RAB32, RAPGEF3, RAPH1, RBP1, RETREG1, RFTN1, RGS2,
RHOBTB1, RHOBTB3, RND3, S100A2, SAA1, SAGE1, SCD, SDC2, SERPINE2, SFTA2, SH2D6, SHISA3, SIPA1L2, SLAMF7, SLC10A4, SLC12A3, SLC25A21, SLC25A25, SLC36A4, SLC39A8, SLC3A2, SLC7A8, SNAPC1, SOWAHC, SPDL1,
SPOCK1, SQSTM1, ST3GAL1, STARD4, STING1, SYT1, TEAD1, TENT5A, TGFBI, TINAGL1, TMEM178B, TMEM45A, TNFSF9, TOX2, TP53BP2, TP53I3, TPM2, TRIB3, TRPV2, TSPAN1, TUSC1, UCA1, UGT8, UPP1, VAV1,
VIM, WWC2-AS2, XDH, XRCC4, ZC4H2, ZNF217, ZNF622, ZP3, ZSCAN5A

Study: GSE36364
